# AC-54-UG49_10uM

Organism: Homo sapiens
Source: Harmonizome dataset NIBR DRUG-seq U2OS MoA Box Gene Expression Profiles
Set type: drug perturbation
Association: gene-drug perturbation associations by differential expression of gene following drug perturbation
Measurement: gene expression by RNA-seq

Dose=10uM, Proadifen, Cytochrome P450 Inhibitors;Neuronal Nitric Oxide Synthase Inhibitors;Potassium Channel Blockers targeting NOS1 (Novartis, 4910)

Increased expression (11):
TMSB10, RPL31, FDFT1, RPS24, SRI, FDPS, RPL22L1, DAD1, EEF1D, ATP5IF1, RSL24D1

Decreased expression (1):
ZBTB20

Link: https://pubchem.ncbi.nlm.nih.gov/compound/4910
